Organism: Homo sapiens
Source: Harmonizome dataset Tahoe Therapeutics Tahoe 100M Perturbation Atlas
Set type: drug perturbation
Association: gene-drug perturbation associations by differential expression of gene following drug perturbation
Measurement: gene expression by RNA-seq

Increased expression (100):
- ANGPTL4 (angiopoietin like 4)
- FNDC3B (fibronectin type III domain containing 3B)
- ZC3HAV1 (zinc finger CCCH-type containing, antiviral 1)
- RIGI (RNA sensor RIG-I)
- MT2A (metallothionein 2A)
- PLOD2 (procollagen-lysine,2-oxoglutarate 5-dioxygenase 2)
- IGF2 (insulin like growth factor 2)
- NDRG1 (N-myc downstream regulated 1)
- MAP4K4 (mitogen-activated protein kinase kinase kinase kinase 4)
- TMSB10 (thymosin beta 10)
- TPT1 (tumor protein, translationally-controlled 1)
- BIRC3 (baculoviral IAP repeat containing 3)
- FTH1 (ferritin heavy chain 1)
- FMNL2 (formin like 2)
- DTNA (dystrobrevin alpha)
- EGR1 (early growth response 1)
- KCNMA1 (potassium calcium-activated channel subfamily M alpha 1)
- EGFR (epidermal growth factor receptor)
- FNDC3A (fibronectin type III domain containing 3A)
- JMJD1C (jumonji domain containing 1C)
- IFIT2 (interferon induced protein with tetratricopeptide repeats 2)
- ITGA2 (integrin subunit alpha 2)
- ESYT2 (extended synaptotagmin 2)
- RPS3 (ribosomal protein S3)
- SQSTM1 (sequestosome 1)
- OASL (2'-5'-oligoadenylate synthetase like)
- INTS6 (integrator complex subunit 6)
- CD55 (CD55 molecule (Cromer blood group))
- RACK1 (receptor for activated C kinase 1)
- GPC5 (glypican 5)
- ACTN1 (actinin alpha 1)
- HLA-B (major histocompatibility complex, class I, B)
- SH3KBP1 (SH3 domain containing kinase binding protein 1)
- HLA-A (major histocompatibility complex, class I, A)
- DDX60 (DExD/H-box helicase 60)
- PFN1 (profilin 1)
- IGFBP3 (insulin like growth factor binding protein 3)
- ERO1A (endoplasmic reticulum oxidoreductase 1 alpha)
- RNASEH2A (ribonuclease H2 subunit A)
- RPL35A (ribosomal protein L35a)
- RPS12 (ribosomal protein S12)
- RPL23 (ribosomal protein L23)
- BASP1 (brain abundant membrane attached signal protein 1)
- GGT7 (gamma-glutamyltransferase 7)
- RABGEF1 (RAB guanine nucleotide exchange factor 1)
- ARHGAP12 (Rho GTPase activating protein 12)
- HOOK2 (hook microtubule tethering protein 2)
- PBX3 (PBX homeobox 3)
- GBE1 (1,4-alpha-glucan branching enzyme 1)
- NT5E (5'-nucleotidase ecto)
- GLRX (glutaredoxin)
- SERPINE1 (serpin family E member 1)
- TM4SF1 (transmembrane 4 L six family member 1)
- VIM (vimentin)
- TXNIP (thioredoxin interacting protein)
- EIF1 (eukaryotic translation initiation factor 1)
- BRD4 (bromodomain containing 4)
- ARHGAP26 (Rho GTPase activating protein 26)
- KMT2E (lysine methyltransferase 2E (inactive))
- CTBP2 (C-terminal binding protein 2)
- TIMP1 (TIMP metallopeptidase inhibitor 1)
- IFITM3 (interferon induced transmembrane protein 3)
- FLNA (filamin A)
- PRSS23 (serine protease 23)
- BHLHE40 (basic helix-loop-helix family member e40)
- VPS13C (vacuolar protein sorting 13 homolog C)
- SREK1 (splicing regulatory glutamic acid and lysine rich protein 1)
- IER3 (immediate early response 3)
- RSAD2 (radical S-adenosyl methionine domain containing 2)
- IRAK2 (interleukin 1 receptor associated kinase 2)
- RPS17 (ribosomal protein S17)
- SKIL (SKI like proto-oncogene)
- CEMIP2 (cell migration inducing hyaluronidase 2)
- BNIP3L (BCL2 interacting protein 3 like)
- ISG15 (ISG15 ubiquitin like modifier)
- UGCG (UDP-glucose ceramide glucosyltransferase)
- NPAS2 (neuronal PAS domain protein 2)
- LOC102724023 (glutamine amidotransferase class 1 domain containing 3B)
- REV3L (REV3 like, DNA directed polymerase zeta catalytic subunit)
- SLC16A3 (solute carrier family 16 member 3)
- LRCH1 (leucine rich repeats and calponin homology domain containing 1)
- MT1X (metallothionein 1X)
- SLC4A7 (solute carrier family 4 member 7)
- SATB2 (SATB homeobox 2)
- CLDN1 (claudin 1)
- CTNNB1 (catenin beta 1)
- MCL1 (MCL1 apoptosis regulator, BCL2 family member)
- BAIAP2L1 (BAR/IMD domain containing adaptor protein 2 like 1)
- UBE2E1 (ubiquitin conjugating enzyme E2 E1)
- SLC25A37 (solute carrier family 25 member 37)
- SVIL (supervillin)
- ASPH (aspartate beta-hydroxylase)
- EIF2S2 (eukaryotic translation initiation factor 2 subunit beta)
- RPS19 (ribosomal protein S19)
- MCTP1 (multiple C2 and transmembrane domain containing 1)
- HLA-C (major histocompatibility complex, class I, C)
- PARP8 (poly(ADP-ribose) polymerase family member 8)
- ABTB2 (ankyrin repeat and BTB domain containing 2)
- LAMA5 (laminin subunit alpha 5)
- NIBAN2 (niban apoptosis regulator 2)

Decreased expression (100):
- GAPDH (glyceraldehyde-3-phosphate dehydrogenase)
- CENPF (centromere protein F)
- TOP2A (DNA topoisomerase II alpha)
- TPX2 (TPX2 microtubule nucleation factor)
- ANKRD28 (ankyrin repeat domain 28)
- RBM39 (RNA binding motif protein 39)
- TAF1D (TATA-box binding protein associated factor, RNA polymerase I subunit D)
- GOLGA4 (golgin A4)
- ANLN (anillin, actin binding protein)
- SMYD3 (SET and MYND domain containing 3)
- TAS2R14 (taste 2 receptor member 14)
- PTMA (prothymosin alpha)
- CALM2 (calmodulin 2)
- DIAPH3 (diaphanous related formin 3)
- CKAP5 (cytoskeleton associated protein 5)
- OSMR (oncostatin M receptor)
- WAC (WW domain containing adaptor with coiled-coil)
- ASPM (assembly factor for spindle microtubules)
- AHNAK (AHNAK nucleoprotein)
- MKI67 (marker of proliferation Ki-67)
- PHF20 (PHD finger protein 20)
- AP3B1 (adaptor related protein complex 3 subunit beta 1)
- CKAP2 (cytoskeleton associated protein 2)
- DYNC1H1 (dynein cytoplasmic 1 heavy chain 1)
- HSP90AA1 (heat shock protein 90 alpha family class A member 1)
- CRIM1 (cysteine rich transmembrane BMP regulator 1)
- SMC4 (structural maintenance of chromosomes 4)
- LMO7 (LIM domain 7)
- TMEM123 (transmembrane protein 123)
- RB1CC1 (RB1 inducible coiled-coil 1)
- TPM4 (tropomyosin 4)
- ERC1 (ELKS/RAB6-interacting/CAST family member 1)
- YBX3 (Y-box binding protein 3)
- RRBP1 (ribosome binding protein 1)
- CANX (calnexin)
- HNRNPA2B1 (heterogeneous nuclear ribonucleoprotein A2/B1)
- COPB1 (coat protein complex I subunit beta 1)
- TBC1D5 (TBC1 domain family member 5)
- HMMR (hyaluronan mediated motility receptor)
- TAOK1 (TAO kinase 1)
- CPNE1 (copine 1)
- ATM (ATM serine/threonine kinase)
- PPP6R3 (protein phosphatase 6 regulatory subunit 3)
- NUP58 (nucleoporin 58)
- KIF23 (kinesin family member 23)
- CCNB1 (cyclin B1)
- KIAA1328 (KIAA1328)
- APOLD1 (apolipoprotein L domain containing 1)
- KIF4A (kinesin family member 4A)
- UBR5 (ubiquitin protein ligase E3 component n-recognin 5)
- TXNRD1 (thioredoxin reductase 1)
- SKP1 (S-phase kinase associated protein 1)
- AURKA (aurora kinase A)
- IARS1 (isoleucyl-tRNA synthetase 1)
- ABI2 (abl interactor 2)
- ZBTB38 (zinc finger and BTB domain containing 38)
- ARL6IP1 (ARL6 interacting reticulophagy regulator 1)
- PPP2R5E (protein phosphatase 2 regulatory subunit B'epsilon)
- NUCKS1 (nuclear casein kinase and cyclin dependent kinase substrate 1)
- BIRC2 (baculoviral IAP repeat containing 2)
- GOLGB1 (golgin B1)
- MBNL1 (muscleblind like splicing regulator 1)
- ELL2 (elongation factor for RNA polymerase II 2)
- SPTBN1 (spectrin beta, non-erythrocytic 1)
- PRR11 (proline rich 11)
- KANSL1 (KAT8 regulatory NSL complex subunit 1)
- PPP2R5C (protein phosphatase 2 regulatory subunit B'gamma)
- OLA1 (Obg like ATPase 1)
- RARS1 (arginyl-tRNA synthetase 1)
- AP2B1 (adaptor related protein complex 2 subunit beta 1)
- AKAP10 (A-kinase anchoring protein 10)
- ECT2 (epithelial cell transforming 2)
- NF1 (neurofibromin 1)
- HSP90AB1 (heat shock protein 90 alpha family class B member 1)
- BABAM2 (BRISC and BRCA1 A complex member 2)
- PRRC2C (proline rich coiled-coil 2C)
- LCORL (ligand dependent nuclear receptor corepressor like)
- ZC3H11A (zinc finger CCCH-type containing 11A)
- HJURP (Holliday junction recognition protein)
- PABPC1 (poly(A) binding protein cytoplasmic 1)
- BRD8 (bromodomain containing 8)
- RPS25 (ribosomal protein S25)
- DEK (DEK proto-oncogene)
- HMGB2 (high mobility group box 2)
- PITPNC1 (phosphatidylinositol transfer protein cytoplasmic 1)
- STAU1 (staufen double-stranded RNA binding protein 1)
- HNRNPK (heterogeneous nuclear ribonucleoprotein K)
- CHD1 (chromodomain helicase DNA binding protein 1)
- HSPA5 (heat shock protein family A (Hsp70) member 5)
- TFRC (transferrin receptor)
- KIF18B (kinesin family member 18B)
- WDR45B (WD repeat domain 45B)
- USP22 (ubiquitin specific peptidase 22)
- APBB2 (amyloid beta precursor protein binding family B member 2)
- SRGAP1 (SLIT-ROBO Rho GTPase activating protein 1)
- DOCK4 (dedicator of cytokinesis 4)
- RSRC1 (arginine and serine rich coiled-coil 1)
- LDHA (lactate dehydrogenase A)
- IL6ST (interleukin 6 cytokine family signal transducer)
- SCAPER (S-phase cyclin A associated protein in the ER)

Gene set: Terfenadine_SW 1271
Terfenadine perturbation in SW 1271 cell line (Tahoe Therapeutics)
